Gene list: MYB
Species: Homo sapiens
Database: Harmonizome dataset LINCS L1000 CMAP CRISPR Knockout Consensus Signatures
Description: v-myb avian myeloblastosis viral oncogene homolog. This gene encodes a transcription factor that is a member of the MYB family of transcription factor genes. The protein contains three domains, an N-terminal DNA-binding domain, a central transcriptional activation domain and a C-terminal domain involved in transcriptional repression. This protein plays an essential role in the regulation of hematopoiesis and may play a role in tumorigenesis. Alternative splicing results in multiple transcript variants. [provided by RefSeq, Jun 2009] (NCBI Entrez Gene Database, 4602)
Link: https://ncbi.nlm.nih.gov/gene/4602
Set type: gene perturbation
Association: gene-gene associations by differential expression of gene A following perturbation of gene B
Measurement: gene expression by L1000 assay

Increased expression (249):
RHOB, COG7, CXCL10, SIRT3, DLK1, CXCL13, WDR7, NCALD, S100A8, ID2, CST7, CA12, HSPA2, RRAGA, RAD23B, GJA1, ADM, NRCAM, SMYD2, GUCY2C, STC2, CHKB, INHBB, CXCL11, LTF,
CA2, HTRA1, CSTA, CLEC2B, VLDLR, SERPINA1, PPP1R15A, VNN1, KDM3A, NRIP1, H2AC8, KLF4, TUBB2A, ZFP36, SIK1, CPA3, GZMB, ACTN1, PIP5K1B, SERPINB8, YWHAH, GLUL, SAT1, MT1X, TNNT1,
GZMA, ATF3, SYNGR3, MUC5AC, KRT1, NLRP2, EXT1, FOSB, ALDH5A1, PRAME, ETHE1, NCAM1, HSPA6, MSX1, MAGEA4, WFDC1, TAP1, VEGFA, NBAS, FCGBP, IER5, SULT1C2, PDGFC, KIFAP3, TYMP,
TCTA, HMGCS2, KRAS, IDO1, GADD45A, S100A7, CORO1A, MRPL12, CIAO3, DRC9, IFI27, TBC1D31, GASK1B, CXCL9, ASNS, CD34, FOXD1, CD69, AMIGO2, AKAP9, GOT1, SOD2, DUSP2, CSRP3, RAI14,
ALDH1A1, SLC16A1, PCK1, BMP2, LY75, SLC7A5, CCL5, DNAJA3, SLC2A5, S100A9, RGCC, H2BC5, H1-2, STAT1, ARG1, OXTR, SERPINB3, ANGPTL4, SIAH2, EZR, TPD52L1, FOXG1, FGG, KLF6, MAGEA3,
MICAL2, FYB1, CHAC1, JUN, GBP1, DUSP1, PTP4A1, RAB4A, PPP2CB, MT1H, SLC26A2, HLA-F, SHB, FNDC3B, MMP9, BSG, TGFA, CA8, PIK3CA, CYBB, STX8, TXNL1, RANBP9, LGALS2, MT1G,
TOX, TRPV2, CYTIP, MRPL19, CEBPG, MCL1, ISG20, SCO2, DYNC1I1, TFPI2, RCAN1, SCGB2A1, HPGDS, MVP, CITED2, CSF2RB, PBXIP1, SELE, HSPG2, PTK2B, MYOF, FGGY, RALA, SH3BGR, SDC4,
CSRP2, MTX2, KRT16, POU4F1, SLC25A4, H1-0, PMVK, JUNB, JUP, PRTN3, ITK, PTGS2, CSF1R, MSMB, UCHL1, HCP5, KLF10, DDIT3, NRXN2, MUC5B, FGFR1, TDO2, LAPTM4B, C1QA, APOBEC3G,
MRTFB, ATP6V1D, PALM, MAGEA12, STAB1, ATP6V1C1, MYL6B, CXCL3, ATF6, IKZF1, SLC25A14, TNIP1, GPR65, EGR1, MCTP1, IGFBP2, CTSB, ENTPD1, COL2A1, CYB5R1, RIPOR2, COL18A1, DNAJC12, FHOD3, RRAGD,
SLC2A3, IL1B, IARS2, AZIN1, HLA-B, RIOK3, NPEPL1, PDCD6, ITFG1, FHL2, EFHD2, KLF11, ACTA1, CALML3, RALBP1, ELMO1, BCL2L1, CST3, ADAMDEC1, IL32, NARS1, NPC1, ATG101, CLPX

Decreased expression (250):
ALDH1A3, OXA1L, PLAT, CYP1B1, PRDX2, TMT1A, ADIRF, ARHGAP29, AKAP8, MMP1, CEACAM6, AGR2, LCP1, KRT19, ZDHHC6, CDK19, CES1, NR2F1, SSBP2, JPT2, CXCL14, SLCO3A1, KRT7, LEPR, RET,
PMEPA1, LUM, ALCAM, PPARG, XPO7, ALDH1A2, ADAMTS1, TBX3, SPINK1, TSPYL5, MYH11, OLFM4, LIMCH1, SFTPA2, NINJ2, IL1R1, ACAT2, SLC43A3, CXCL12, APOD, CRABP1, NR2F2, PDCD4, ZCCHC24, NR3C1,
PENK, SALL2, EEF1D, FOXF1, ADH1B, NELL1, RARRES1, NPM3, FKBP14, CRYBG3, ARHGDIB, ZHX2, NUDCD3, CPVL, MMP3, ADGRF5, CCDC92, CLIC5, RPS6KA2, MOXD1, RBPMS, GPRC5A, MGP, SCD, FADS1,
MAB21L2, SC5D, POSTN, ABCA1, DHCR24, ARHGEF40, TSPO, MFHAS1, CYB561, LGALS1, SLC18A1, ACSL1, USP7, LAMP5, LPAR1, SCG5, GREM1, PLAU, SFTPB, RPL36AL, HDAC1, ANKRD10, GNAS, ANXA5, PAPSS2,
LGALS13, FSTL1, CEP15, TEAD1, NCAPD3, ICMT, UMOD, CALD1, MTARC1, WASHC4, S100A2, COL14A1, DOCK4, SGMS1, NEIL3, PTPN13, PNISR, PQBP1, RELN, AKR1B1, INSIG1, HOXC6, PRR15L, SEC24D, COL1A1,
CCL21, FMO2, NFIB, SHOX2, MSN, CAVIN3, ASPN, POLE2, CRABP2, MGLL, COLEC12, DCN, C7, DMBT1, PRELP, PELI1, SRPX, ALOX15B, BBX, ASF1B, MDFIC, KCNJ15, FCER2, TNPO1, PCGF2,
DPYD, SLC34A2, ACTB, DNAJC6, CRISPLD2, GSPT2, SUV39H1, GLS, TACC1, ICAM2, TMEM176B, GPX1, PPP1R1A, PUDP, ABCC4, CRYBG1, MAOA, TFPI, MTUS1, L1TD1, DEGS1, BMI1, S100A6, AMD1, FOLR1,
SCGB2A2, SSPN, FOXC1, CDC25B, MAMLD1, GAL, LOC283683, ADGRL2, SARAF, RNASEH2A, WDTC1, ASCL1, TGFBR3, AGPAT5, PBX3, CXCL8, AQP3, SEPTIN10, KCNK1, CDC42EP3, HNRNPH1, SRGN, MKNK2, SHMT1, SOCS2,
FNBP1L, COL3A1, ADO, EDNRB, NR1D2, COL4A3, PRPF3, ENDOD1, SEMA6A, RBM23, RBM3, NANOG, NME3, LPXN, U2AF2, HOXC10, PLSCR4, ATP1A2, PODXL, CXCR4, NFASC, EPN2, BAMBI, TMEM176A, HSD17B4,
GPX3, CLDN16, PCDH9, PDGFRA, THBS1, EPCAM, HIP1, TMX1, TBL1X, NCAPG2, LYN, SMC1A, AKR7A2, TJP2, ISL1, BEX1, PTGIS, L1CAM, MMP7, PTDSS1, WNT5A, HS3ST2, VTCN1, ARMCX1, PROCR
